Fenticonazole
Homo sapiens, Enrichr library LINCS L1000 Chem Pert Consensus Sigs

Set type: genes differentially expressed after treatment with a drug or compound
Resource: https://maayanlab.cloud/sigcom-lincs/#/Download

Up-regulated or higher (249):
ABCA8, ABCB4, ABCC5, ACAT2, ACOX2, ADAT1, ADGRF5, ADGRL2, ADH1A, ADH1B, ADH1C, AGR2, AGTR1, AHR, AKAP12, ALDH1A3, AMIGO2, ANXA10, AOX1, AREG, ARHGEF40, ARMCX1, ASCL1, ASS1, BAALC,
BEX1, BLNK, C4BPA, C7, CA12, CACNA2D2, CALCA, CCL19, CCL21, CCND1, CD22, CD52, CD58, CD81, CDC25B, CDH11, CDH2, CDK1, CDO1, CEACAM5, CEACAM6, CEACAM7, CEMIP, CFH, CFHR2,
CHAC1, COL4A3, COL6A3, COLEC11, COX17, CR2, CRABP1, CRABP2, CRHBP, CXCL1, CXCL12, CXCL14, CXCL2, CXCL3, CXCL5, CXCL6, CYFIP2, CYP1A2, CYP2E1, CYP3A5, CYP4A11, DACT1, DDAH1, DEGS1, DENND1B,
DNAJC12, DNASE1L3, DPYSL2, DSE, DTL, DUSP4, DUSP6, DYNLT3, ECHDC3, ECM1, EDEM1, EHD3, EMP2, ENC1, EREG, EXPH5, EXT1, F12, FBLN5, FBP1, FCN3, FERMT1, FEZ1, FGL1, FMO2,
FMO3, FOXJ3, FRZB, FSTL1, FUT1, FXYD3, GC, GMFB, GNAI1, GNG11, GNG12, GSPT2, GSTA4, GTPBP8, HAS2, HEY1, HGF, HIP1, HLA-DPB1, HNRNPAB, HOPX, HSD17B6, ID4, IFI27, IFI6,
IFIT5, IGFBP4, IL1R1, IL7R, INHBA, IPO13, ITGA4, ITGA8, ITGBL1, KCNE4, KIF14, KRT19, LAMB1, LAMP5, LGR4, LPAR1, LPCAT1, LXN, LY6E, MAB21L1, MDFIC, MFAP2, MGLL, MICAL1, MMP9,
MPO, MS4A1, MUC2, MYO1B, NDE1, NDNF, NEBL, NETO2, NFATC3, NFATC4, NFKB2, NID1, NID2, NIT2, NKAIN1, NME4, NPTX2, OPN3, P2RX5, PAPSS2, PAX5, PCNA, PCOLCE, PDGFRA, PHLDA1,
PID1, PLA1A, PLAC8, PLCB4, PLIN2, PNKP, POLR2L, PON1, PON3, PSD3, PTGES, PTN, PTX3, PYGB, QPCT, RAPGEF5, RARRES2, RFTN1, RGS4, RND3, ROBO1, S100A8, SATB2, SCAF4, SDC1,
SELENBP1, SEMA5A, SERPINA3, SERPINA5, SERPINE2, SGCE, SH3BGRL3, SLC1A1, SLC38A1, SLC39A8, SLIT2, SPINK1, SPP2, SPRY2, SRC, SRGN, SRPX, STMN2, SUV39H1, SYBU, TAF10, TCTA, TEK, TFF1, TFF3,
TFPI, TFPI2, THBS2, TIMP3, TLE4, TMEM100, TMEM176A, TMEM176B, TMX4, TOP2A, TRAPPC2, TSPAN1, TSPAN13, TUBB2B, TXNDC9, UGCG, XYLT1, ZC2HC1A, ZNF329, ZNF551, ZNF580, ZNF586, ZNF587, ZSCAN18

Down-regulated or lower (247):
PPP1R15A, SIRT3, GNA15, NCF2, NXN, GNA11, FCGR2A, SIK1, RALBP1, COL4A5, SLC22A5, DAPK1, TNFSF10, PRKCH, VTCN1, PMEPA1, LMO3, CXCL9, KYNU, SAR1B, HSP90AA1, TF, APOL1, VSIG4, BAG2,
NINJ1, INPP4B, SLC2A5, SLC31A2, ELMO1, ANXA3, PERP, SPP1, BCAT1, SUCLA2, AHCYL1, NKX3-1, ANGPT2, PLA2G2A, CLEC5A, DRC9, HIC2, SLC7A11, CCL8, EIF3D, TNIK, MEIS1, IL32, IL10RA, DNAJB2,
COL18A1, COL15A1, ZFP36L2, RELB, GRIA2, LOX, AQP3, SOX9, EIF4A3, EGLN3, JAK2, GLUL, SLC2A3, NFE2, GIMAP6, LAPTM4B, ARG2, PPP1R13B, NLRP2, C3, RPS5, CD99, MAGEA3, RGCC, CX3CR1,
MGAT4A, ITPR1, HSPA8, SREBF1, INHBB, CD14, TGFBR2, COL9A3, PIP, IGFBP5, ASRGL1, KDM3B, FLNA, ARHGEF3, KLHL21, CD86, RRS1, PIK3CB, PKM, PER3, BAD, TMEM135, MAL, KIF20A, KRT17,
SH3TC1, RNASET2, CKB, RGS10, PIEZO1, SNAP25, DEPP1, FAM117A, GALNT7, MYBPC1, AIM2, PSTPIP1, RALB, RNASE1, LGALS2, PFKP, CXCL11, KLK8, SPATS2L, KIF1B, RNF167, CDA, SLC9D1, APBB2, RERE,
PTTG1IP, TESK1, CASP10, GPATCH8, PRKCQ, LMO4, GYG1, FCER1G, DIO2, MMP11, LRBA, GASK1B, PPP1CC, CD93, USP18, PSMD10, IRF1, APOBEC3B, CHN2, MAN2A1, PODXL, ABLIM1, KRT14, P4HB, CSGALNACT1,
MDK, CTSB, SERPINI1, MUC16, FLI1, FGFR3, ACTB, CBX7, CD55, CLEC2B, SLC1A3, CHIC2, CD40, ACTG2, PAN2, HSPG2, PHB2, LCP1, CYTH4, SLC2A1, SLC7A7, GPRC5B, SHTN1, LRIG1, DLK1,
KRT18, YBX3, FABP7, CP, CD163, AFP, CCL5, MEF2C, TGFB1, PLOD2, KLK11, UTRN, PFN2, GBP2, MSLN, GSN, LCP2, DNAJA1, SVIL, ITGA6, DEFB1, CLIC3, GBP1, GALNT3, CAV1,
CSF1R, HLA-B, GJA1, ATF3, CSNK2A2, MTUS1, NUPR1, NRN1, CLGN, ALDH18A1, KLK10, TJP2, MS4A6A, CUL4B, E2F2, MAGEA6, ADM, LIMA1, SORD, PDLIM4, TLK2, CREB3L2, TUBB2A, ALOX5, AHNAK,
SLC16A1, SLPI, MYLK, FZD5, CXCL13, NMU, STXBP6, HEBP2, COL5A1, CXCL10, GREB1, APOB, JUNB, FNBP1, ST13, F13A1, ACO2, CIAO3, GIMAP4, HSPA6, CDC37, ATP2B4
